Gene list: BRD-K16276539
Species: Homo sapiens
Database: Harmonizome dataset LINCS L1000 CMAP Chemical Perturbation Consensus Signatures
Set type: small molecule perturbation
Association: gene-small molecule associations by differential expression of gene following small molecule perturbation
Measurement: gene expression by L1000 assay

Increased expression (50):
- TLR4 (toll like receptor 4)
- HS2ST1 (heparan sulfate 2-O-sulfotransferase 1)
- SUZ12 (SUZ12 polycomb repressive complex 2 subunit)
- APOBEC1 (apolipoprotein B mRNA editing enzyme catalytic subunit 1)
- ABCF1 (ATP binding cassette subfamily F member 1)
- DNTTIP2 (deoxynucleotidyltransferase terminal interacting protein 2)
- ZNF529 (zinc finger protein 529)
- DPYSL4 (dihydropyrimidinase like 4)
- ST8SIA5 (ST8 alpha-N-acetyl-neuraminide alpha-2,8-sialyltransferase 5)
- NDUFAF5 (NADH:ubiquinone oxidoreductase complex assembly factor 5)
- SLITRK2 (SLIT and NTRK like family member 2)
- CNKSR2 (connector enhancer of kinase suppressor of Ras 2)
- CNR1 (cannabinoid receptor 1)
- FGF20 (fibroblast growth factor 20)
- SLCO1B3 (solute carrier organic anion transporter family member 1B3)
- UNC13A (unc-13 homolog A)
- KCNV1 (potassium voltage-gated channel modifier subfamily V member 1)
- IREB2 (iron responsive element binding protein 2)
- MYCN (MYCN proto-oncogene, bHLH transcription factor)
- CST1 (cystatin SN)
- ASIC1 (acid sensing ion channel subunit 1)
- NLRP3 (NLR family pyrin domain containing 3)
- KCNJ4 (potassium inwardly rectifying channel subfamily J member 4)
- RASL11B (RAS like family 11 member B)
- PLPPR1 (phospholipid phosphatase related 1)
- ARHGAP6 (Rho GTPase activating protein 6)
- ACSL1 (acyl-CoA synthetase long chain family member 1)
- ENGASE (endo-beta-N-acetylglucosaminidase)
- ZNF639 (zinc finger protein 639)
- PTGS2 (prostaglandin-endoperoxide synthase 2)
- GULP1 (GULP PTB domain containing engulfment adaptor 1)
- SLC3A1 (solute carrier family 3 member 1)
- CTSE (cathepsin E)
- NUDT11 (nudix hydrolase 11)
- CCP110 (centriolar coiled-coil protein 110)
- ADAMTS20 (ADAM metallopeptidase with thrombospondin type 1 motif 20)
- FGR (FGR proto-oncogene, Src family tyrosine kinase)
- ANO3 (anoctamin 3)
- GAD1 (glutamate decarboxylase 1)
- CLIC1 (CLIC family member 1)
- FFAR2 (free fatty acid receptor 2)
- CMTM6 (CKLF like MARVEL transmembrane domain containing 6)
- CACNG3 (calcium voltage-gated channel auxiliary subunit gamma 3)
- AKT3 (AKT serine/threonine kinase 3)
- PMCHL1 (pro-melanin concentrating hormone like 1 (pseudogene))
- EEF1A1 (eukaryotic translation elongation factor 1 alpha 1)
- EDAR (ectodysplasin A receptor)
- B4GALT6 (beta-1,4-galactosyltransferase 6)
- IPCEF1 (interaction protein for cytohesin exchange factors 1)
- THYN1 (thymocyte nuclear protein 1)

Decreased expression (46):
- SLC27A3 (solute carrier family 27 member 3)
- NFATC4 (nuclear factor of activated T cells 4)
- TCTA (T cell leukemia translocation altered)
- DUSP13B (dual specificity phosphatase 13B)
- MYH6 (myosin heavy chain 6)
- TGFB3 (transforming growth factor beta 3)
- COPZ2 (coat protein complex I subunit zeta 2)
- ADCY2 (adenylate cyclase 2)
- COG7 (component of oligomeric golgi complex 7)
- RRP12 (ribosomal RNA processing 12 homolog)
- WASHC4 (WASH complex subunit 4)
- ATP2A1 (ATPase sarcoplasmic/endoplasmic reticulum Ca2+ transporting 1)
- APLNR (apelin receptor)
- ARFIP2 (ARF interacting protein 2)
- RIC8A (RIC8 guanine nucleotide exchange factor A)
- SLC6A9 (solute carrier family 6 member 9)
- CLDN7 (claudin 7)
- DIPK1A (divergent protein kinase domain 1A)
- MST1 (macrophage stimulating 1)
- TIE1 (tyrosine kinase with immunoglobulin like and EGF like domains 1)
- DRAP1 (DR1 associated protein 1)
- SOBP (sine oculis binding protein homolog)
- ABL1 (ABL proto-oncogene 1, non-receptor tyrosine kinase)
- LRIG2 (leucine rich repeats and immunoglobulin like domains 2)
- TSNAXIP1 (translin associated factor X interacting protein 1)
- SPAG6 (sperm associated antigen 6)
- PPRC1 (PPARG related coactivator 1)
- RHOB (ras homolog family member B)
- NOD1 (nucleotide binding oligomerization domain containing 1)
- PUF60 (poly(U) binding splicing factor 60)
- KCNA2 (potassium voltage-gated channel subfamily A member 2)
- AK1 (adenylate kinase 1)
- TIMELESS (timeless circadian regulator)
- RPGRIP1 (RPGR interacting protein 1)
- ABCC9 (ATP binding cassette subfamily C member 9)
- MYOZ2 (myozenin 2)
- CRTC1 (CREB regulated transcription coactivator 1)
- MYL11 (myosin light chain 11)
- TEKT2 (tektin 2)
- DDX31 (DEAD-box helicase 31)
- CPE (carboxypeptidase E)
- NYNRIN (NYN domain and retroviral integrase containing)
- ARHGAP12 (Rho GTPase activating protein 12)
- PARVA (parvin alpha)
- AMPD1 (adenosine monophosphate deaminase 1)
- RAB36 (RAB36, member RAS oncogene family)
